Organism: Homo sapiens
Source: Harmonizome dataset Tahoe Therapeutics Tahoe 100M Perturbation Atlas
Set type: drug perturbation
Association: gene-drug perturbation associations by differential expression of gene following drug perturbation
Measurement: gene expression by RNA-seq

Increased expression (100):
- HSP90B1 (heat shock protein 90 beta family member 1)
- EREG (epiregulin)
- HSPA5 (heat shock protein family A (Hsp70) member 5)
- DSCAM (DS cell adhesion molecule)
- FAT1 (FAT atypical cadherin 1)
- GOLGA4 (golgin A4)
- LMO7 (LIM domain 7)
- PDIA4 (protein disulfide isomerase family A member 4)
- GAPDH (glyceraldehyde-3-phosphate dehydrogenase)
- GFPT1 (glutamine--fructose-6-phosphate transaminase 1)
- MED13L (mediator complex subunit 13L)
- ZFAND3 (zinc finger AN1-type containing 3)
- RNF145 (ring finger protein 145)
- EEF2 (eukaryotic translation elongation factor 2)
- OGA (O-GlcNAcase)
- P4HA1 (prolyl 4-hydroxylase subunit alpha 1)
- UBC (ubiquitin C)
- CANX (calnexin)
- HDLBP (high density lipoprotein binding protein)
- FBXW7 (F-box and WD repeat domain containing 7)
- SPAG9 (sperm associated antigen 9)
- TNFRSF10B (TNF receptor superfamily member 10b)
- SEC31A (SEC31 homolog A, COPII component)
- KDM3A (lysine demethylase 3A)
- RNF43 (ring finger protein 43)
- ENO1 (enolase 1)
- RBPJ (recombination signal binding protein for immunoglobulin kappa J region)
- TAF1D (TATA-box binding protein associated factor, RNA polymerase I subunit D)
- CALR (calreticulin)
- RAB3GAP1 (RAB3 GTPase activating protein catalytic subunit 1)
- ZFC3H1 (zinc finger C3H1-type containing)
- PKM (pyruvate kinase M1/2)
- AFDN (afadin, adherens junction formation factor)
- SLC38A2 (solute carrier family 38 member 2)
- COG5 (component of oligomeric golgi complex 5)
- NBAS (NBAS subunit of NRZ tethering complex)
- HSP90AB1 (heat shock protein 90 alpha family class B member 1)
- USP34 (ubiquitin specific peptidase 34)
- FRYL (FRY like transcription coactivator)
- GSK3B (glycogen synthase kinase 3 beta)
- RAB1A (RAB1A, member RAS oncogene family)
- MBNL2 (muscleblind like splicing regulator 2)
- WAC (WW domain containing adaptor with coiled-coil)
- GDF15 (growth differentiation factor 15)
- MARCHF6 (membrane associated ring-CH-type finger 6)
- MDM2 (MDM2 proto-oncogene)
- FAM13A (family with sequence similarity 13 member A)
- ARHGEF12 (Rho guanine nucleotide exchange factor 12)
- TNKS (tankyrase)
- ARID4B (AT-rich interaction domain 4B)
- CCNY (cyclin Y)
- UBR5 (ubiquitin protein ligase E3 component n-recognin 5)
- CD2AP (CD2 associated protein)
- UBR4 (ubiquitin protein ligase E3 component n-recognin 4)
- LDHA (lactate dehydrogenase A)
- BIRC6 (baculoviral IAP repeat containing 6)
- KITLG (KIT ligand)
- ZC3H11A (zinc finger CCCH-type containing 11A)
- UBR2 (ubiquitin protein ligase E3 component n-recognin 2)
- UBA6 (ubiquitin like modifier activating enzyme 6)
- MYO5B (myosin VB)
- PPP6R3 (protein phosphatase 6 regulatory subunit 3)
- WDR45B (WD repeat domain 45B)
- CTNNA1 (catenin alpha 1)
- COPB1 (coat protein complex I subunit beta 1)
- COPA (coat protein complex I subunit alpha)
- SRP54 (signal recognition particle 54)
- PSME4 (proteasome activator subunit 4)
- SUCO (SUN domain containing ossification factor)
- TM9SF3 (transmembrane 9 superfamily member 3)
- FHIP1A (FHF complex subunit HOOK interacting protein 1A)
- RBM39 (RNA binding motif protein 39)
- MARK3 (microtubule affinity regulating kinase 3)
- PNISR (PNN interacting serine and arginine rich protein)
- CEMIP2 (cell migration inducing hyaluronidase 2)
- EHF (ETS homologous factor)
- STT3B (STT3 oligosaccharyltransferase complex catalytic subunit B)
- NIPBL (NIPBL cohesin loading factor)
- XPOT (exportin for tRNA)
- TFG (trafficking from ER to golgi regulator)
- ZMYM2 (zinc finger MYM-type containing 2)
- ADAM17 (ADAM metallopeptidase domain 17)
- TXNIP (thioredoxin interacting protein)
- AP3B1 (adaptor related protein complex 3 subunit beta 1)
- EPS8 (EGFR pathway substrate 8, signaling adaptor)
- CLTC (clathrin heavy chain)
- ESRP1 (epithelial splicing regulatory protein 1)
- DNAJC3 (DnaJ heat shock protein family (Hsp40) member C3)
- DERA (deoxyribose-phosphate aldolase)
- KDM6A (lysine demethylase 6A)
- ARFGEF2 (ARF guanine nucleotide exchange factor 2)
- BBX (BBX high mobility group box domain containing)
- PRRC2C (proline rich coiled-coil 2C)
- MAP2K4 (mitogen-activated protein kinase kinase 4)
- SLC7A11 (solute carrier family 7 member 11)
- GRB10 (growth factor receptor bound protein 10)
- PDIA6 (protein disulfide isomerase family A member 6)
- PRRC1 (proline rich coiled-coil 1)
- EXOC1 (exocyst complex component 1)
- GIGYF2 (GRB10 interacting GYF protein 2)

Decreased expression (100):
NPSR1, CD55, HSP90AA1, NALF1, RPS6, MUC6, TMSB10, TPT1, ACTG1, ALCAM, MYO1E, LOC102724023, MUC5AC, VCL, FHIT, SLC12A2, ONECUT3, RPL35A, GMDS, RAD51B, ATP1B1, RPS19, PDE4D, IMMP2L, CEMIP,
RPS8, GRIN2B, PITPNC1, GREB1L, PSD3, BCAT1, TNS4, GPHN, ANTXR2, SOX4, S100A6, TUBB4B, POTEF, TFF3, MAML2, KRT18, PTMA, KRT19, TPM4, LAMA4, MUC5B, CCSER1, RPLP1, SMYD3, RPLP2,
CEACAM5, RNF217, EGR1, SLC35F3, KLF6, JUN, TFF1, CCND1, RIN2, S100A9, SERPINB1, FOSL1, HMGA1, RPL34, RPS25, YWHAZ, RPL9, LGALS3, RPS21, PPP3CA, B4GALNT3, SH3D19, ZBTB20, PFN1, CALB1,
FOXP1, RPL36, HMGB1, KLK10, EIF4G3, FERMT1, SLC2A1, MAML3, S100A10, PRSS3, EXOC4, FOS, MUC17, SAMD5, LSAMP, RPL7A, ZFP36L2, TUBA1B, MECOM, SERBP1, DEK, SERPINE2, EHBP1, ITGB4, EPHB2

Set: Digitoxin_LS 180
Digitoxin perturbation in LS 180 cell line (Tahoe Therapeutics)
